Set: CPC016 HT29 6H-spiperone-10.0
Species: Homo sapiens
Database: Enrichr library LINCS L1000 Chem Pert
Set type: genes differentially expressed after treatment with a drug or compound
Resource: https://clue.io/

Up-regulated or higher (29):
- ASGR2 (asialoglycoprotein receptor 2)
- CCDC144A (coiled-coil domain containing 144A)
- BTF3P11 (basic transcription factor 3 pseudogene 11)
- GYS1 (glycogen synthase 1)
- ADH5 (alcohol dehydrogenase 5 (class III), chi polypeptide)
- ABI3BP (ABI family member 3 binding protein)
- POLD4 (DNA polymerase delta 4, accessory subunit)
- PRKAG2 (protein kinase AMP-activated non-catalytic subunit gamma 2)
- AGRN (agrin)
- NOTCH1 (notch receptor 1)
- ESR1 (estrogen receptor 1)
- CDHR1 (cadherin related family member 1)
- DKK3 (dickkopf Wnt signaling pathway inhibitor 3)
- PLS1 (plastin 1)
- AMZ2 (archaelysin family metallopeptidase 2)
- EPN2 (epsin 2)
- ING1 (inhibitor of growth family member 1)
- ELAVL4 (ELAV like RNA binding protein 4)
- GDI2 (GDP dissociation inhibitor 2)
- ABL1 (ABL proto-oncogene 1, non-receptor tyrosine kinase)
- IGF2R (insulin like growth factor 2 receptor)
- APOC4 (apolipoprotein C4)
- FAM184A (family with sequence similarity 184 member A)
- EDA (ectodysplasin A)
- FSCN1 (fascin actin-bundling protein 1)
- ATP2A3 (ATPase sarcoplasmic/endoplasmic reticulum Ca2+ transporting 3)
- ZC3H7B (zinc finger CCCH-type containing 7B)
- TPM1 (tropomyosin 1)
- COQ8A (coenzyme Q8A)

Down-regulated or lower (9):
- CHRNG (cholinergic receptor nicotinic gamma subunit)
- DDR1 (discoidin domain receptor tyrosine kinase 1)
- FGA (fibrinogen alpha chain)
- ITM2B (integral membrane protein 2B)
- KCNK7 (potassium two pore domain channel subfamily K member 7)
- KIF18B (kinesin family member 18B)
- SYNRG (synergin gamma)
- UTP25 (UTP25 small subunit processome component)
- WASHC3 (WASH complex subunit 3)
